# ETV4

Organism: Homo sapiens
Source: CM4AI KOLF21J CRISPRi Gene Perturbation Atlas, Harmonizome

Up-regulated genes (248):
AANAT, ABCC11, ABCC3, ACP7, ADAM12, ADAM20, ADGRG1, ADH1A, ADH1B, AGAP2, ANKRD20A1, ANOS1, AQP8, ARHGAP20, ART4, ASCL3, B4GALNT1, BBOF1, BEST1, BOLL, BSX, BTLA, BTNL9, C19orf67, C1GALT1C1L,
C1orf87, C22orf31, C2orf80, C6orf58, CA2, CA9, CASP3, CCDC198, CCDC38, CCDC88C, CCNI2, CD1C, CD27, CD38, CD9, CELA1, CFAP300, CFAP65, CFAP97D1, CHRDL2, CLCNKB, CNTNAP4, COL19A1, COMMD5, CPED1,
CPHXL, CPSF4L, CRB1, CSAG2, CSGALNACT2, CTXN2, CXCR2, DAND5, DDIT4L, DDX4, DEFB134, DHRS7, DKC1, DTX3L, DUSP9, ELF4, EVPLL, FAM163B, FAM43B, FANCI, FLII, FNDC1, FOXA2, FSHR, G6PC2,
GARIN5B, GDF9, GLRX, GNAT2, GOLGA8M, GP5, GPR63, GPR83, GPR84, GRIN2C, GRK4, GSC, GSTT2B, GUCY2F, H2AC1, H2BC6, HERPUD2, HES3, HSPA1L, IDS, IHO1, IL10RA, IL19, IL2RB, IL33,
IL40, INSRR, IRAK3, ISM2, KASH5, KCNF1, KCNH3, KCNIP3, KCNJ1, KCNK15, KCNK7, KCNMB1, KIF13A, KIF19, KIF25, KIF4B, KIF5B, KLHL41, KRTAP9-3, KY, LCT, LEUTX, LHFPL1, LOC122539214, LOC124900192,
LRCH4, LRRC10B, LRRC38, LRRN2, LTAP1, LURAP1L, MANSC4, MATCAP2, MB, MET, MGAT5, MMP3, MRPS17, MSLN, MUSK, MYL10, MYO16, MYO1A, NEU4, NIM1K, NKX6-3, NLRP9, NMUR1, NOTCH2NLB, NOX1,
NR4A3, NYNRIN, OBSCN, OIT3, OR10AG1, OR2A1, OR56B4, OR8D4, PCED1B, PDCD1LG2, PFDN5, PITX2, PKN1, PKP1, PLAC8, PLG, PLSCR2, POF1B, POTEI, PPBP, PRDM16, PROX2, PRSS37, PRSS50, QNG1,
RAB32, RAB3GAP2, RAB7B, RABIF, RBM20, RIPK4, ROPN1B, RORC, RSPH10B, RSPH6A, S100G, SCN1B, SCNN1A, SCRN2, SCRT2, SDC2, SDR16C5, SERPINB3, SFTPD, SGPP2, SHC4, SHISA3, SIGLEC5, SLAMF6, SLC11A1,
SLC17A1, SLC1A5, SLC22A6, SLC6A13, SLC7A9, SLC9A3, SLITRK1, SNX25, SPDYC, SPMAP1, SRSF11, SSTR5, ST6GALNAC1, STARD6, STEAP1, STK17B, SUN3, TAGLN, TBC1D20, TBX1, TCEA3, TEX46, THTPA, TIMM29, TM4SF4,
TMA16, TMEM236, TMIGD3, TMPRSS11D, TNFRSF9, TPPP, TPTE, TREH, TRHR, TRIM72, TRPV6, TTC21B, TTC36, TUBGCP2, TWIST2, UPP2, UTS2B, VN1R1, WBP1, WDR5, WFDC12, WFDC9, ZFAND3
